AC-74-ZA35_1uM
Homo sapiens, Harmonizome dataset NIBR DRUG-seq U2OS MoA Box Gene Expression Profiles

Dose=1uM, Golgicide A, Golgi-Specific Brefeldin A-Resistance Guanine Nucleotide Exchange Factor 1 (GBF1) Inhibitors targeting GBF1 (Novartis, 25113626)

Link: https://pubchem.ncbi.nlm.nih.gov/compound/25113626
Set type: drug perturbation
Association: gene-drug perturbation associations by differential expression of gene following drug perturbation
Measurement: gene expression by RNA-seq

Increased expression (7):
- RPS28 (ribosomal protein S28)
- RPLP1 (ribosomal protein lateral stalk subunit P1)
- RPL35 (ribosomal protein L35)
- ELOB (elongin B)
- MRPL41 (mitochondrial ribosomal protein L41)
- RPL11 (ribosomal protein L11)
- TMEM258 (transmembrane protein 258)

Decreased expression (5):
- ERI1 (exoribonuclease 1)
- IGSF3 (immunoglobulin superfamily member 3)
- CDH24 (cadherin 24)
- TRIO (trio Rho guanine nucleotide exchange factor)
- PWP2 (PWP2 small subunit processome component)
